Gene set: HRH1 knockdown 96h HCC515
Species: Homo sapiens
Database: Enrichr library L1000 Kinase and GPCR Perturbations
Set type: genes differentially expressed after knockdown, knockout, mutation or overexpression of the named gene
Resource: https://clue.io/

Up-regulated or higher (300):
TBL1Y, RPS10, FAM162A, CBARP, CABP2, UFL1, ATF6B, PTBP1, QTGAL, HOXD10, CSTA, HNF1A, NDE1, CEACAM21, ZSCAN26, BCAS2, PLA2G2D, PORCN, DSN1, PHLDA3, ZNF440, PVT1, NBEA, CRLF2, EPHA3,
C11ORF48, YIPF3, GON4L, TAF7, RPS18, CEP68, LOC220077, PDE11A, MOB1A, SNPH, CUX2, KLHL21, DNAH2, INSL6, ANKRD6, EI24, SCRN3, USP34, FDFT1, PPEF2, ZIC4, CCL1, ORC4, MKRN3, FUT7,
TNFRSF21, CGRRF1, VAC14, CA6, OTOF, DSG2, PPP1R3C, GOLGA8H, ZNHIT2, RPS3A, WTAP, RTF1, ADGRF1, TRNAU1AP, ZEB2, LPCAT4, EPB41L1, CPSF4, HOXB6, UBA1, RPL39L, TNXB, IFNA6, BECN1, RSPH14,
TREM2, BLOC1S1, ACHE, AGPAT3, NTHL1, EPB41L5, SLC25A17, WDR83OS, IKBKG, PCDHGB6, KAT2B, KDM3B, SLC37A1, TLX2, RPS24, ANKS1B, WFDC8, HTR1E, ECM2, NPAS1, FGD2, TNFRSF4, ELP6, ZNF180, BAG3,
MIEF1, ADGRB2, APC, LFNG, RASGRP2, CERNA1, TTLL5, TRMT9B, SNTB2, SLCO1C1, MAPK4, C6, SLC16A3, IL21, FGF13, GRTP1, MECP2, HOXA10, UBASH3A, MCAM, RPL23AP7, SLC35A2, SDHD, MAN1A2, SLC18A1,
FAM86B1, ESRRB, IL9R, PUM3, DNAAF1, ADAR, COL9A2, THPO, ADAM7, SNX11, PCDHGA11, CACNA2D3, ATAD2B, SCFD1, RAPGEFL1, MLLT1, BST2, NGB, CCAR2, SNU13, H3-4, LHX5, AHCY, MYT1L, OR3A3,
ELOVL6, SMG8, GTF2H2B, GRIK1, KCNB1, MGA, G6PC1, ICA1, RASAL2, GCC2, ZC3H7A, TMEM156, ST8SIA2, TXNL1, PHF21A, RPL9, RFX7, INO80D, DZIP3, TGOLN2, COBLL1, LCMT1, MLNR, ZPR1P1, MBL1P,
LOC399491, ZNF623, HCK, ELOB, MYO7B, SDS, NKX2-8, EEF1A1, GOSR2, H1-1, ICOSLG, IRX5, TNNI3, TRAIP, C11orf71, GRIK2, TMCO1, SAFB, EXT2, TNR, IL9, RRAD, EPHA5, GRK3, TRADD,
OR3A1, MIA3, PRR11, REEP2, RPS29, RBP4, EXTL1, CSNK1G2, OPN1SW, CRYBA2, PAX3, ATP4A, ZNF205-AS1, RIGI, F10, CETN3, PITPNM3, KCNC4, ZBTB7A, HTR7, CYRIB, MYH15, SCNN1B, RS1, BIRC7,
CDKN2D, CENPE, SLC5A7, ASIC2, CSN2, CLK2, APOBEC1, MIP, PPP1R37, KCNQ4, TRIP13, HCN4, TMEM51, SULT4A1, FOXA2, CDH7, CFAP44, MAGEB4, CACNG1, TAS2R13, RDH11, ASNS, TCOF1, DNAJC24, MAPK8IP1,
HABP4, PYCR3, GNAZ, ABCG5, RAD17, PPP2R2D, ADRA1A, SACK1E, STRN3, LINC01963, FGF20, AGGF1, PATJ, FAM3A, ASMT, ERCC3, CDK3, RALGAPB, CCR10, TECPR2, LOC729799, CARMIL1, TJP3, FUBP1, RPL13P5,
GORASP2, LOC100130741, TPT1, CSF2RA, PIK3C2G, ELOA2, ZC3H7B, NPY5R, MTHFR, TAF4, WNT1, GRK4, AFAP1, SLIT3, PANK3, DIAPH2-AS1, PIK3R5, PKD2L2, OR10C1, PPY2P, FNDC4, ATG5, HLA-DMA, H2AC18, ZNF177

Down-regulated or lower (300):
IGH, RFX5, PRKAR2A, SLC4A1, TFAM, BICC1, RPL19, BRCA2, UGT2B15, PLSCR3, HEMK1, ATP6V1D, C1QTNF3, FLJ20712, OLFML1, GPR4, NBPF10, DOCK9, CYP2B6, KIF1C, CARS2, ZBTB6, SLC5A5, IPO4, FAABTP,
PSG11, CAPN10, BFSP1, GSS, RFC2, KALRN, FES, ASIC1, MYH3, PGM1, PNP, MRPL3, RHBDF2, ZNF24, PHTF2, C9ORF38, NAA15, HAUS4, NEDD8, PTPN1, DTX2, AGO2, MAP4, DOCK1, CCDC198,
C1R, WWOX, GYPB, CERS2, AMDHD2, FCHSD2, PON1, CSF2, MYRF, MEF2A, FUT9, VPS13B, SLC23A2, FEM1B, PUS7L, IFT46, MAG, DNAAF5, DDAH1, LRAT, LOC100130331, SSX2IP, PPFIBP1, SLCO1A2, CDKAL1,
SLC38A12, CFAP70, ITGA1, BUB1, PRPF18, GMEB1, ARFGEF2, RGS3, ZNF208, NBN, PXMP4, SNRNP200, ATF7, BTN3A2, CYP3A43, WEE1, AMH, INTS11, TAF5, PP14571, RIOK2, LIAS, RBM48, ARK2N, CDKL2,
KRT33A, BTRC, RMDN3, NCAPH, ASPSCR1, NKX2-2, TGDS, FBXO22, SLC44A1, MBD5, EEF1G, USP9X, SLC15A1, HTR1F, SHB, ZNF614, MAGEC3, RBM6, MARCO, STK17A, WBP11, GCNT2, MTMR8, SFTPD, HNRNPH2,
DHX15, CDC6, ZNF146, PPP1R10, THEM6, ACRV1, RNASEH2B, CYP7B1, FTL, ARID4B, ANK1, HPF1, CHKA, RSRC1, KLK15, SPTLC2, TXLNG, DDX19A, SLC30A1, ADAM9, HAUS3, RAC2, TTLL7, ATP7B, RRP8,
MC3R, OSM, HDAC4, GART, HACD3, WDR76, PIK3C3, GFM1, ZNF426, UBE2H, DALRD3, CCDC134, MTERF1, LOC157562, CHRNB3, CCT8, CR1, NDUFA9, BORA, NUCB2, DHODH, GEMIN4, OR2H1, EVI2A, YPEL1,
C1QL1, LIPC, RCE1, CENPO, OXSM, PLEKHM2, POU6F1, BRAF, SDK2, TEDC2, CDK17, SORT1, GID4, POLG2, TWF1, TENT5C, HOXA7, CCDC30, ACOT13, CDC14B, RCC1L, ZNF35, ITCH, TNN, BRWD1,
INPP5J, KANSL1L, NMRK2, SRP72, CADM3, RPL12, GHR, NXT2, ATP5F1A, IL1A, G6PC2, UEVLD, NFX1, PHF10, FKBP1A, AKAP5, UGGT2, RAB27A, OR7E24, COPZ1, DHX34, CRYAB, RPS3, RPL5, RAB6A,
RUSC2, STC2, NDST4, PRKD1, MRPL46, NCBP1, NEK2, ING1, LOC284244, TAL1, DCAF11, GCLM, TCP10L3, EFR3B, COL5A3, RAPGEF3, SLC19A1, OCLM, POLR1HASP, DBF4, KRIT1, KITLG, WSB1, RBM39, TRIT1,
PDIA5, CHML, LRP6, OSBP, TRAF6, DHRS1, SMARCA5, RAB7A, CPAP, NAT9, ZFYVE9, CLN6, BRIP1, MTCL2, PARPBP, CNOT8, ZNF480, IL24, NUDT7, RPL13, ZWILCH, GPER1, SLC24A1, ZNF324, PPP2CB,
CDK12, P3H1, ABI3BP, RHAG, NSD3, SLC66A2, GNL2, CABYR, TIE1, MAIP1, CLCN6, APEH, DNMT3L, DICER1, ABCC9, SLC25A40, GCC1, RNASEH2A, TAS2R10, CCNT1, LAMTOR5, GAB1, PDPR, MCM3AP, SIRT2
